# Nevirapine-29 mg/kg in Saline-Rat-Liver-5d

Organism: Rattus norvegicus
Source: Enrichr library DrugMatrix
Set type: genes differentially expressed in rat or human cells and tissues after a compound
Resource: https://ntp.niehs.nih.gov/drugmatrix/

Up-regulated or higher (299):
A2m Aadac Abcb11 Abcc2 Abhd14b Acadm Adi1 Auh Akap4 Akr1c14 Akr1d1 Alad Alb Aldh3a2 Amacr Ang Ankrd46 Apcs Apoa2 Apoa5 Apoc1 Arf4 Asgr1 Atp5mc2 Atp5pb
Atp6v0b Atp6v1f Baat Bcap31 Bet1 Bri3 Btf3 C1qbp C2 C4bpb C5l1 Ca5a Calm2 Ccl22 Ccs Cdc42 Cdc50a Cdk9 Cdo1 Cdv3l1 Cept1 Ces1c CES5 Cfi Chrnb3
Churc1 Cisd1 Cltc Clu Cmpk1 Cnn3 Comt Cops9 Cox14 Cp Cpb2 Cr1l Crem Crym Cth Ctsc Cxcl12 Cyb5a Cyp2c11 Cyp2c22 Cyp2c6 Cyp3a18 Cyp3a23-3a1 Cyp3a9 Dcxr
Ddc Decr1 Degs1 Dhtkd1 Dio1 Dmgdh Dnaja2 Dpyd Dram2 Dstn Dusp7 Ebp Echdc2 Ei24 Eif2s2 Eif5 Emc3 Enpp2 Epcam Ephx1 Erlin1 Esd Fabp7 Farsb Fbp1
Fcgrt Fmo1 Fmo3 Fmo5 Ftcd Fth1 Gamt Gc Gch1 Gchfr Gclm Ggh Ghdc Gjb1 Gls2 Glul Glyatl2 Gne Gnmt Gnpnat1 Grhpr Grpel1 Gsta2 Gsta3 Hacl1
Hao2 Hdip1 Herpud1 Higd2a Hprt1 Hsd17b2 Hspa5 Hspa8 Ibsp Icam1 Immt Isca2 Itih3 Itih4 Ivns1abp Jade1 Jagn1 Klkb1 Lamtor2 Lrp11 Lyplal1 Manf Maob Map2k5 Mat2b
Mbl1 Mcee Mdh2 Mpc1 Mrpl17 Mrpl18 Mrps35 Mrps5 Mrps7 Mst1 Mtarc1 Mtpn Mtss1 Ndfip1 Ndufb11 Ndufs2 Nedd4 Nek7 Nfe2l2 Nipsnap1 Nit2 Nlrp6 Nme2 Nme3 Nnt
Npm1 Nrep Nsdhl Otc Pabir1 Papolb Pbld1 Pcbp1 Pcca Pdcd6ip Perp Pfdn1 Pfdn5 Pgcka1 Pigr Plg Plpbp Pnrc2 Pc Pold4 Pole4 Polr2g Popdc2 Ppa1 Ppp2r5e
Prdx1 Prdx4 Proc Psma2 Psma6 Psmb4 Ptgr1 Pyroxd2 Rab5if Rarres2 Rbbp7 Rbis Rbp1 Rdh7 Retreg1 RGD1561181 RGD1564906 Rida Rnf128 Rnls Rpl10 Rpl12 Rpl23 Rpl35a Rps10
Rps20 Rps8 Rpsa Sar1b Sc5d Scp2 Sdhb Sdhd Sds Sec11a Sec22b Sec23b Selenof Selenoh Sephs2 Serp1 Serpina10 Serpina3c Serpina3n Serpind1 Sert1 Slc10a1 Slc22a1 Slc25a30 Slc2a2
Slc37a4 Slc38a3 Slco1a1 Smad5 Smim14 Smpd1 Snw1 Snx5 Sod1 Sorbs1 Spcs3 Srd5a2 Stac3 Stap2 Stat3 Stmp1 Stradb Stt3b Sub1 SULT1C1 Tarbp2 Tars1 Tceal8 Tcp1 Tgoln2
Timm23 Tmbim6 Tmed10 Tmt1a Tram1 Trap1 Trappc13 Trir Tspan12 Ttc19 Ube2b Ube2v2 Ugp2 Upb1 Urah Urod Usp18 Vkorc1 Vps25 Vps29 Vtn Wdr12 Yipf5 Zfand6

Down-regulated or lower (301):
Orm1, Atp5mc3, Acta2, Ppp1r3c, Clk4, Ube2l6, Psme2, Ugt2b15, Psmb10, Csde1, Rab38, Pmvk, Ahcy, Rnf8, Tacr1, C1qb, Anxa2, Ca3, Scn4a, Plac8, Pex13, Ccl6, Ctdsp1, Hmgcs1, Fabp1,
Chdh, Nlgn2, Copz1, Pxmp4, Pttg1ip, Napa, Prxl2b, Fads1, Septin9, Rps17, Fcna, Cpt1a, Serpina3m, Jun, Tmem150a, Pgap6, Sult1a1, Hadh, Msmo1, Psme4, Pnrc1, Dnase1l3, Mat1a, Pecr, Cavin3,
Ugdh, Vps51, Slc19a2, Atp1b1, Bmal1, Asxl1, Lrpprc, Pgk1, Sult2a1, Hp, G0s2, Capn15, Slc22a7, Kdelr1, Selenop, C9, Mif, Mfsd2a, Ndufb8, Agpat2, Sdf2l1, Rps6, Zfp354a, RT1-Da, Rnf10,
Rdh16, Eef2, Nptxr, Nudt4, Tpsb2, Mgat3, Glod5, Fbxw5, Arhgef19, Fgb, Atp5mc1, Selenow, Usp2, Khk, Alas1, Adipor2, Rnaset2, Desi2, Plpp5, Nfib, Ppp4r3a, Rps11, Tollip, Adra1b, Hmgcr,
Plpp3, Znrf1, RGD1565157, Sult1e1, Azgp1, Gbe1, Cdh1, Pitpnb, H1f0, Rrp7a, Btg2, Rpl39, Tmem50a, Acsl4, Acp2, Bsg, Ctsh, Tsku, Hmga2, Phlda3, Ces1e, Nit1, Txn1, Retsat, Guk1,
Dgat2, Tubb4b, Swi5, Cyp2f4, Nt5e, Cbs, Inhbe, Pkdcc, Tfrc, Tmem97, Gstm1, Eef1b2, Cd74, Plau, Arap1, Cmtr1, Tst, Papss1, Rbm8a, Zfp36l1, Zfp36, Prodh2, Amfr, Acyp1, Clpx,
Rpl18, Ip6k1, Kdelr2, Ndufa5, Adh1c, Abcc6, Slc38a2, Acaa1b, Rbm25l1, Acly, Sigmar1, Apoe, Cyp4f6, Pah, Tob2, Furin, Kctd6, Tmed9, Dcaf4, Papss2, G6pc1, Hspe1, Alpk3, Cyp2e1, Mgmt,
Rpl10a, Bckdhb, Apoa1, Mlycd, Ccdc47, Odc1, Cldn3, Dexi, Avpr1a, Csrp1, Cdh17, Ndufa3, Wbp1l, Pdia3, Cops2, Creg1, Adra2b, Stat2, Ldhal1, Samm50, Lcat, Acadl, Apoo, Gstt3, Adamts1,
Serpina11, Rnase4, Pon1, Sparc, Dab2ip, Kcna2, Rpl6, Osgin1, Cib2, Serping1, HSD3B, Tyrobp, Insig2, Tsc22d1, Ephx2, Chka, Peli1, Myh9, Cox7b, Adora3, Lrp1, Rps3a, LOC690768, Ldha, Mmp2,
Pemt, Uqcrh, Psmb7, LOC366772, LOC100125365, Slc25a25, Acads, Bach1, St3gal6, Gckr, Atf3, Cd302, Psmb3, Notch2, Atp5f1d, Bzw1, Mgat4b, Uox, Psmc4, Tat, Gck, Cyp7a1, Rpl32, Dpm2, Psma5,
Mpp1, Rab17, Katnbl1, Acat1, Cpn1, Psmc2, Fasn, Acy1, Slc40a1, Aif1, Tmem214, Srsf5, Pld2, Etfb, Mgst1, Fam120a, Cmbl, Dusp2, Pts, Sumo3, Akr1a1, Haao, Nr1h3, Tmem176a, Ctss,
Psmb9, Lamp1, Psma4, Cdkn1a, Sod2, Ier2, S100b, Dapk1, Ttn, Atp5f1c, Litaf, Acss2, Rps19, Hrg, Prodh1, Acox2, Cyp1a2, Tpt1, Acsl1, Crot, Prph, C1qa, Acox1, Pck1, Cops6,
C3
